Organism: Homo sapiens
Source: Harmonizome dataset LINCS L1000 CMAP CRISPR Knockout Consensus Signatures
Set type: gene perturbation
Association: gene-gene associations by differential expression of gene A following perturbation of gene B
Measurement: gene expression by L1000 assay

Increased expression (249):
HSPA1A, SERPINB2, ZNF91, ETS2, RBPMS, PEG10, SLC38A1, SCG5, CLU, DLK1, PLK2, SGCE, DHRS2, MEIS1, CHAC1, CLGN, SMAD3, STK10, ICAM2, REEP1, DYNLL1, MEIS2, GCH1, GNG11, EFNB2,
DNAJA3, CITED2, ELF4, PLXNA2, MAGEA3, LOXL2, AKAP12, S100A2, TFPI2, ELK3, GAREM1, PLCB1, MN1, PPP1R15A, PMM2, CDH6, DUSP1, PHACTR2, PDZD2, ARHGAP29, GULP1, TLCD3A, AKAP8L, PPP2R5E, PXDN,
TOX, PLAAT3, ATG101, INPP5A, TNIK, KHDRBS3, KRAS, TAC1, MAP3K7CL, PROM1, PLEKHM1, NEAT1, CAVIN3, AMOTL2, LYPD1, TNFAIP3, PPP1R7, TSPAN12, CYP4B1, POGLUT2, UPP1, LRRC17, HMOX1, MYOF, MSRB2,
CTSA, ANKRD10, BASP1, NPTX2, MAGEA12, C21orf91, MGLL, INHBE, PAEP, SLIT2, TUFT1, PELO, FLRT3, KLHL41, AHNAK2, SPINK1, RPS6KA3, TBC1D8, MBNL2, ARF3, TM4SF1, KIF20A, NAXD, TNFRSF10B, FOLR1,
LRRC1, HOPX, NBEA, BTG3, MDK, PSCA, SLC12A2, EFNA1, UGT2B28, PLAGL1, RYR1, NIBAN1, CRABP2, ATF3, SYNE1, PDE10A, MTG1, MYO6, TIMP1, MTF2, ALDH1A3, RPL10, RTL8C, ATP6V0B, ARID4A,
ZBTB38, NPR3, RYBP, CD63, TMEM165, MMP2, BST2, PCDH17, AOPEP, RFTN1, KANK1, OSBPL10, BANP, CSRP2, CLDN10, IER5, CDR2L, NIT1, IGHMBP2, GUSBP3, SLC25A14, OSMR, CXCL2, GADD45A, EIF5,
MOK, CREM, DUSP2, BBX, HOMER3, NXN, PANX1, P3H2, PPP1R13B, RHOBTB3, MYC, CNOT7, EMX2, TIPARP, MOSPD1, YRDC, PDLIM4, PLCE1, TMEM260, PMAIP1, BHMT2, RGS13, CDK17, FBXL12, KCNE4,
ACVR1, PDGFRL, MRPS30, GBA1LP, TRIO, SST, SEMA3F, HOXB2, PLIN2, FN1, PRDX1, FOXD1, CXCL6, CALML5, QPRT, ST6GALNAC5, DNAJB2, ADAMTS3, CTNS, MED17, MBL2, FAM13B, ENO3, DCPH1, CXADR,
BAG3, TMSB15A, GOT1, CRTAC1, KLF9, CDKN1A, TMEM45A, COPA, RRAD, FBN2, SF3B5, WDR1, IFITM3, TLE4, H2BC12, ANK3, GTPBP2, AQP3, RHOB, ALKBH1, ADGRG2, ADRB2, ARMCX3, IDS, ARPP19,
RGS20, VPS72, MIR22HG, FZD2, ZFPM2, CGA, SPRY1, DGKD, TLE1, BMP2, TAF1D, MCL1, TBX2, TENM3, LAPTM4B, QSOX1, CD164, UBA1, RABGGTB, ODC1, PKM, NAV3, ARMCX1, ATP6V1G1

Decreased expression (250):
CCNB1, CASP10, NFATC3, SORD, AQP1, EIF1AY, AOC1, ALDH5A1, SERPINF1, NELL2, CFD, LYZ, SELENOP, NME4, LTF, IFITM1, TUBB2A, KDM5D, PRAME, STEAP1, SIRT3, RNASET2, RARRES1, LSM5, MMP12,
FCGBP, S100A9, AEBP1, SELL, TCN1, CAMK2N1, RNASE6, RPS4Y1, TFF1, TMEM176B, MYB, CTNNB1, S100A8, LEF1, SPINT2, CYP1B1, PIP5K1B, TRPS1, AREG, RNASE2, PEBP1, ECM2, CES1, GSE1, SCD,
PADI2, RCAN1, TYROBP, PRKDC, ACP5, CCP110, GLUL, MXRA5, MT1X, ZC3HAV1, CHPT1, CXCL14, PRR7, IL27RA, NTRK2, DHFR, IVNS1ABP, AP2A2, PI3, GPM6A, TPD52, ANOS1, MARCKSL1, ACAT1, CD177,
BID, PRTN3, ABCG2, APOD, CA2, CYP4F3, FCER1G, EPCAM, PCDH9, TOMM20, ESRP1, CSTA, TIMP3, CHI3L1, PER2, DDX3Y, RGS10, TSPAN1, TMEM176A, CLC, CA4, OLFM4, SATB2, CEP15, VSNL1,
CEACAM6, IRF8, RFC5, MNDA, SERINC5, R3HDM2, VIM, CH25H, PARM1, ADCY1, POSTN, NEBL, SLC15A2, FAXDC2, FAM3C, C9orf78, PTGDS, ENO2, GRB7, RAMP1, F12, INSIG1, ZFP36L2, SEMA4G, TRIB2,
PAGE4, RASA4, MUC5B, F5, LMO3, TCTN2, RUBCNL, S100B, SLC2A4RG, COL5A2, EPS8L2, A2M, PALLD, EEF1A2, SRSF6, SRGN, MCCC2, JCHAIN, CEACAM5, ACSF2, ID4, HNRNPL, SIRPA, POU2AF1, NPM3,
SLC26A3, FCGR2A, CCL13, CLEC4A, ZG16, COL5A1, NRN1, OAT, AKAP7, CTSK, AZU1, SNX1, MARCKS, STEAP3, ARL4A, TAL1, HLA-DQA1, PLGRKT, TFRC, GOLGA8H, MAOA, PRRX1, SLC25A15, HEPH, EIF2AK2,
RFC3, TBL1XR1, DCUN1D4, HSD11B2, GPA33, USP18, PLEK2, LAMP3, ARL2BP, H2AZ2, TSPAN7, HIRA, PRKCB, CTSZ, TMEM183A, RHOA, CHI3L2, F3, MMP7, DHRS9, RGCC, NT5E, CEACAM7, ADAM28, EFHD1,
NOX1, VEGFA, TBCA, CDH1, S100P, GNLY, LXN, SMU1, ANP32E, OLFM1, KRR1, TGM2, CEACAM1, G0S2, CLSTN1, ADD2, JAG2, SELENBP1, CSGALNACT1, MAP3K5, TM7SF2, LEFTY1, ASCL1, ACAP2, KIFAP3,
PCOLCE, KDM7A, AHCY, SIDT2, GFAP, ALDH9A1, CCL8, CEP68, RSAD2, AKR1C3, CDK14, TCAF1, CPOX, FCGRT, NPY1R, CMPK1, CD3D, RB1, FECH, IFI6, RNASE3, CXCL8, CD2, CD209, RAPSN

Gene set: APLNR
apelin receptor. This gene encodes a member of the G protein-coupled receptor gene family. The encoded protein is related to the angiotensin receptor, but is actually an apelin receptor that inhibits adenylate cyclase activity and plays a counter-regulatory role against the pressure action of angiotensin II by exerting hypertensive effect. It functions in the cardiovascular and central nervous systems, in glucose metabolism, in embryonic and tumor angiogenesis and as a human immunodeficiency virus (HIV-1) coreceptor. Two transcript variants resulting from alternative splicing have been identified. [provided by RefSeq, Jul 2009] (NCBI Entrez Gene Database, 187)
Link: https://ncbi.nlm.nih.gov/gene/187
